Organism: Homo sapiens
Source: Enrichr library LINCS L1000 Chem Pert Consensus Sigs
Set type: genes differentially expressed after treatment with a drug or compound
Resource: https://maayanlab.cloud/sigcom-lincs/#/Download

Up-regulated or higher (246):
ABHD11, ACACA, ACAT2, ACKR1, ADGRG2, ADH1B, AFF1, AGR2, AKAP8, ALCAM, ALDH1A3, ALDOB, AMACR, ANK2, AOC1, AP1S2, APOD, AR, ARL4A, ARL6IP5, ASS1, ATP8A1, AZIN1, BEX1, BIN1,
BMP4, BPHL, BST2, C1S, CAST, CCL13, CCL19, CCNB1, CCNG2, CD1C, CD209, CD302, CD52, CD9, CDC42EP3, CDH1, CDKN1B, CEP170, CEP57, CES1, CFB, CFD, CFDP1, CFLAR, CH25H,
CHGB, CHRDL1, CHRNA3, CLDN8, CLEC10A, CLIC4, CLTB, CNTNAP2, COG7, COL14A1, COL6A3, COLEC12, CRABP1, CRNN, CRYBG3, CSNK2A2, CUX2, CXCL13, CXCL14, CYBRD1, DAXX, DBI, DCXR, DEGS1, DEPTOR,
DHCR24, DIAPH2, DMBT1, DPM3, DPYD, DST, EFEMP1, EFHD1, EFNA5, EIF2S3, ELOVL6, ENO2, EYA1, F13A1, FADS1, FADS2, FASN, FBLN1, FDFT1, FDPS, FGF13, FHOD3, FKBP5, FOXC1, FXR1,
FZD7, GEM, GLUL, GNAL, GOLPH3, GPNMB, GPRC5A, GPX1, GRB10, GREM1, GSDME, GULP1, HDAC9, HLA-DRA, HMG20B, HMGB2, HMGCS1, HOXC6, HPGD, HSD17B4, HSPA8, IDH1, IMPDH2, INPP4B, INSIG1,
IRF8, JAG1, KCTD12, KIAA0753, KIAA0930, KIF5C, KRT19, LGALS3, LIF, LYN, MAOA, MEIS2, MFAP4, MFSD1, MGP, MMD, MSMO1, MTF2, MYLK, NAAA, NEBL, NFATC3, NOP53, NPEPPS, NR2F2,
NSG2, NTRK2, NUDT9, NUP85, NVL, OLFM1, OPN3, OSR2, P4HTM, PAMR1, PBX3, PCSK5, PEX6, PHLDA2, PIEZO2, PIP, PIR, PMP22, PPP3CA, PRKAR2B, PTK2, PTN, PTPRN2, PUDP, PWWP3A,
RAB13, RAB9A, RALBP1, RAMP1, RARRES1, RBM15B, RBM47, RCN1, REEP1, REG1A, RGL1, ROBO1, RPA2, RRAGD, RTCA, RTN2, SASH1, SC5D, SCD, SCGB2A2, SCNN1B, SCPEP1, SERPINA3, SERPINF1, SFRP1,
SLC13A3, SLC16A6, SLC1A1, SMC1A, SMS, SNX11, SNX7, SOBP, SPARCL1, SQLE, SSBP2, STAC, STC1, STEAP1, STK26, SUV39H1, SYBU, SYT1, TAC1, TAOK3, TARP, TBC1D4, TBX3, TCTA, TENT5A,
TFDP1, TGFBR3, TGM2, THAP11, TMC5, TMEM35A, TMT1A, TNC, TOX3, TPSAB1, TPSB2, TRIB3, TRIM29, TSPAN1, UGDH, UMOD, VAT1, WEE1, WIF1, ZBTB18, ZNF589

Down-regulated or lower (248):
ABCG1, ABLIM1, ACKR3, ACSM3, ACTN1, ACTN4, ADA2, ADGRG6, ALDH1A1, ALOX5, ALOX5AP, AMIGO2, ANGPT2, ANO1, ANXA10, APOBEC3A, ATP2A3, BGN, BHLHE41, BTG1, BTG2, BTN3A1, BTN3A2, BTN3A3, CA12,
CA2, CAV2, CCDC86, CCPG1, CD200, CD40, CD53, CD69, CDH13, CDH2, CEACAM8, CEMIP2, CEP68, CHAC1, CHMP6, CHST15, CITED2, CKAP4, CLC, COL10A1, COL11A1, COL3A1, COL8A1, COL9A3, COXFA4L2,
CRIP2, CRTAM, CSRP1, CSTA, CTNND1, CUX1, CX3CR1, CXCL11, CXCL5, CXCR4, CYBA, CYBB, DBN1, DEFA4, DHRS2, DNAJA3, DUSP11, EGFL6, ELP1, EMX2, ENPEP, EPHA3, EPYC, EREG, ESM1,
F2R, FABP4, FBN2, FCN1, FGFR1, FGFR3, FJX1, FLT1, FOLR1, FTH1, FZD3, GALC, GALNT10, GBP1, GIMAP6, GNAS, GNG11, GPC1, GPER1, GPI, GPR65, GRAMD2B, GRB7, GRIA2, GSAP,
HBB, HBD, HBEGF, HDDC2, HLA-B, HLA-C, HLA-DQA1, HLA-E, HLA-F, HLA-G, HLTF, HNRNPH3, HSPG2, ICAM2, ID1, ID2, ID3, IKZF1, IL13RA2, INTS1, IRF1, ISCA1, ISYNA1, ITGA6, ITGAM,
JAG2, JUP, KLF2, KRT16, KRT17, KRT7, KRT8, LAMP5, LAPTM4B, LEF1, LMO2, LOXL2, LRRC15, LSM5, MAGEA4, MAP3K7CL, MAP7, MBNL2, MECOM, METRN, MLXIP, MMP9, MRPS12, MS4A3, MSR1,
MSX1, MT1F, MXRA7, NETO2, NID2, NNMT, NOSIP, NOTCH1, NT5DC2, PAX6, PBLD, PCDH9, PCK1, PCNA, PDE4B, PDLIM1, PFKFB3, PFKL, PIGT, PLBD1, PLIN2, PLOD2, PMM2, PNMA2, POLR2A,
POU2AF1, PPP1R13B, PRAME, PRG2, PRKCSH, PROM1, PTP4A3, PTPRE, PUF60, RASGRP1, RBP1, RETREG1, RGCC, RHOB, RPS27L, RRAGA, RRBP1, RUBCNL, S100A12, S100A8, S100A9, S100P, S1PR1, SAMSN1, SEL1L3,
SELENOW, SERPINB5, SERPINB9, SERPINE2, SGCB, SIK1, SLC16A1, SLC20A1, SLC26A2, SLC27A6, SLC30A1, SLC39A14, SLC47A1, SLC6A3, SLC75A1, SLC7A5, SLIRP, SMAD7, SNX5, SORL1, SOX17, SPTAN1, ST3GAL5, STC2, STK17A,
STXBP2, TBC1D9B, TGFB1, TIMM22, TLR1, TLR3, TLR4, TMEM132A, TMEM45A, TMSB15A, TNFAIP6, TNFRSF17, TNFSF4, TNS3, TPM2, TRIM28, TSPYL5, TXNL4A, UCP2, VASH1, WDR7, ZIC1, ZNF395

Set: Azimilide
